Set: CRCGN008_HEPG2_24H:D03
Species: Homo sapiens
Database: Harmonizome dataset Carcinogenome Chemical Perturbation Carcinogenicity Signatures
Description: tetrakis(hydroxymethyl)phosphonium sulfate 10.1 um perturbation at 24 h in HEPG2 (Carcinogenome)
Set type: small molecule perturbation
Association: gene-small molecule perturbation associations by differential expression of gene following small molecule perturbation
Measurement: gene expression by L1000 assay

Increased expression (25):
E2F2, NMU, UBQLN2, RPL39L, RRAGA, RRS1, IDE, RAB11FIP2, H2BC12, GSTZ1, PAF1, TIAM1, PTGS2, ARFIP2, MAPKAPK5, STXBP2, PSIP1, NOSIP, LCN2, EVL, MMAB, EPHA3, LRRC47, GDPD5, IKZF1

Decreased expression (16):
SLC35F2, KDM3A, IARS2, DHRS7, NT5DC2, CASP7, MAPK13, ALDH1A1, CSNK1E, RNF167, NRIP1, SUPV3L1, PARM1, ST6GALNAC2, TXNDC9, C1GALT1C1
